Gene list: BRD-K37687095_AZD-8330_HA1E_24_h_0.04_um
Species: Homo sapiens
Database: Harmonizome dataset LINCS L1000 CMAP Signatures of Differentially Expressed Genes for Small Molecules
Set type: small molecule perturbation
Association: gene-small molecule associations by differential expression of gene following small molecule perturbation
Measurement: gene expression by L1000 assay

Increased expression (53):
- ACSL1 (acyl-CoA synthetase long chain family member 1)
- HLA-DQA1 (major histocompatibility complex, class II, DQ alpha 1)
- PLPP3 (phospholipid phosphatase 3)
- NEFH (neurofilament heavy chain)
- ATXN1 (ataxin 1)
- CX3CL1 (C-X3-C motif chemokine ligand 1)
- HIVEP1 (HIVEP zinc finger 1)
- TSC22D3 (TSC22 domain family member 3)
- MUC1 (mucin 1, cell surface associated)
- EDN1 (endothelin 1)
- NOTCH3 (notch receptor 3)
- ENPP2 (ectonucleotide pyrophosphatase/phosphodiesterase 2)
- WDR7 (WD repeat domain 7)
- PLCB1 (phospholipase C beta 1)
- BGN (biglycan)
- ATP6V1D (ATPase H+ transporting V1 subunit D)
- AXIN1 (axin 1)
- RAB25 (RAB25, member RAS oncogene family)
- SLC38A1 (solute carrier family 38 member 1)
- HSD11B2 (hydroxysteroid 11-beta dehydrogenase 2)
- ICAM1 (intercellular adhesion molecule 1)
- NUPR1 (nuclear protein 1, transcriptional regulator)
- PODXL (podocalyxin like)
- KRT8 (keratin 8)
- SLC1A4 (solute carrier family 1 member 4)
- CALB1 (calbindin 1)
- PDZK1 (PDZ domain containing 1)
- NEDD9 (neural precursor cell expressed, developmentally down-regulated 9)
- BAMBI (BMP and activin membrane bound inhibitor)
- FGFR2 (fibroblast growth factor receptor 2)
- DEPTOR (DEP domain containing MTOR interacting protein)
- SLC7A7 (solute carrier family 7 member 7)
- ARID5B (AT-rich interaction domain 5B)
- HLA-DQB1 (major histocompatibility complex, class II, DQ beta 1)
- 1060P11.3
- GSTA1 (glutathione S-transferase alpha 1)
- TNFRSF11B (TNF receptor superfamily member 11b)
- GSN (gelsolin)
- ASS1 (argininosuccinate synthase 1)
- MPPED2 (metallophosphoesterase domain containing 2)
- IL32 (interleukin 32)
- GAGE3
- ZHX2 (zinc fingers and homeoboxes 2)
- AUTS2 (activator of transcription and developmental regulator AUTS2)
- SCNN1A (sodium channel epithelial 1 subunit alpha)
- UFM1 (ubiquitin fold modifier 1)
- VEGFA (vascular endothelial growth factor A)
- WFDC1 (WAP four-disulfide core domain 1)
- RPS6KA2 (ribosomal protein S6 kinase A2)
- MUC4 (mucin 4, cell surface associated)
- SERPINA1 (serpin family A member 1)
- PALLD (palladin, cytoskeletal associated protein)
- ZBTB16 (zinc finger and BTB domain containing 16)

Decreased expression (36):
TUBB6, PSMD2, TMEM147, GSPT2, CKS2, FHL1, FABP5, QDPR, EREG, FOSL1, FN1, GLRX, ID1, IL13RA2, TIMP3, CPA3, CCND1, AKR1B1, NETO2, ITGB5, EGR1, ALDH1A3, BEX3, ITGA6, TBX3,
SPINK2, ZNF302, GPI, SLC20A1, TM4SF1, DKK1, HMOX2, RAB5IF, ZNF586, GDF15, FABP4
